Set: Hydroxytoluic-Acid
Species: Homo sapiens
Database: Enrichr library LINCS L1000 Chem Pert Consensus Sigs
Set type: genes differentially expressed after treatment with a drug or compound
Resource: https://maayanlab.cloud/sigcom-lincs/#/Download

Up-regulated or higher (243):
ABCG1 ACD ACTG2 ADAT1 ADGRG6 AEBP1 AHNAK AK4 ALDH1A1 ALDH3B2 AMMECR1 ANO1 AP5M1 APOD ARHGAP29 ARNT2 ATP1A2 ATP1B2 ATP6AP2 ATP9A AZGP1 BAALC BCHE BCL3 BDH1
C1QA C1QB CABIN1 CALCOCO2 CALML5 CAMK2N1 CAMSAP2 CCDC93 CCL8 CDH1 CDH17 CDKN2C CELSR1 CENPU CFD CFH CIAO3 CLCA1 CLEC2B CLGN COL1A1 COL1A2 COL3A1 COL6A3 COMT
CPS1 CPT1A CRIP1 CRYBG1 CRYZ CXADR CXCL13 CXCL14 CYP4B1 DBI DCT DDX17 DEFA5 DENND1B DGKA DIO1 DNMT1 DPEP2 DSP DUSP4 ECI2 EGLN3 EIF1AY EIF1B ENO2
ENPP4 ERBB3 ETV5 EXPH5 F12 FAM169A FAT1 FCGBP FILIP1L FOXA1 FOXD1 FOXO4 FUT9 GABRE GALNT6 GALNT7 GBP2 GGA2 GJA1 GLUL GPM6B GPNMB GREM1 GSDMB GSTT1
HABP2 HBB HEPH HMGB3 HS3ST1 HSD17B2 IDH1 IGF2BP3 IGFBP5 IKBKE IL13RA2 IL1R1 INSIG1 IRF2 ITPR1 KDM5D KLHDC2 KRT19 KRT20 LBH LGALS3 LGR5 LIMCH1 LMO4 LPAR2
LRRFIP1 LUM MAN1C1 MAOB MCM5 MDK ME1 MGP MGST2 MGST3 MID1IP1 MINK1 MMP11 MPC2 MPPED2 MS4A4A MSR1 MT1F MTUS1 NAGK NAP1L2 NARF NAV2 NDRG1 NDUFA6
NDUFB2 NEK2 NETO2 NFIB NMU NOL3 NPTX2 NRIP3 NRN1 NTRK2 NUPR1 NXT2 OPHN1 PAN2 PBX1 PCK1 PCSK1 PCSK5 PDE3B PDGFC PDZRN3 PEG10 PEX11A PGK1 PHKA1
PI4KA PLAAT1 PLAAT4 PLP2 PLPP3 PON3 PPOX PPP1R9A PRAME PRODH PRR11 PRSS16 PSMD5 PTHLH PTPN1 PTPRF PTPRK PTPRZ1 QPRT RAB33A RARRES1 RBP1 RCAN2 RFNG RGCC
RGS4 RHOBTB3 RNASE1 RUFY3 SCD5 SH3BGRL SI SIGLEC1 SLC30A1 SMPDL3A SNX13 SPARCL1 SPECC1L SSPN SSX2IP SUSD4 SYBU SYNJ2BP TBX3 TCEAL1 TCN2 TESK1 TFAP2A TFF3 TMT1A
TMX4 TPD52 TPD52L1 TRIM2 TRIM9 TRPS1 TSN TSPAN7 TUG1 UBQLN2 UCP2 VEGFA VTCN1 WLS ZNF395 ZNF573 ZNF721 ZNF83

Down-regulated or lower (247):
STX11, CRISP3, FABP4, MAPRE1, PDIA5, ITGB3, PF4, UBE2G2, RRAGD, AHSP, TCF7L2, NXN, VCAN, PTX3, GNAI1, AREG, RAP2A, NACC2, RND1, ABCC4, MMP9, ACVR2A, STIP1, RRP12, FHL2,
ANXA3, TNIP1, FAM171A1, ANXA5, IFI27, PDLIM4, CEMIP2, LTA4H, SSR3, CCNB1IP1, GRWD1, GAMT, EIF2S3, LYPD1, CCNG1, BCAM, IPO5, CLIC3, CXCL8, RRS1, CDH6, BEX3, FOXO1, GLS, RTN3,
PPP1R15A, CREB3L1, LRRC15, ALDH3A2, BPIFA1, SPP1, IFIT1, CDA, PLAUR, ODC1, BST2, FCER1A, CA2, F2RL1, KCNJ15, SNCA, CRISPLD2, TRPM4, BYSL, SERPINI1, GTF2IRD1, AVPI1, GALNT1, LPL, ITGA2B,
CLDN1, ALDH1A3, CRLF1, EHBP1, ALPL, GZMH, WASF1, SLC7A1, NSMF, MYC, RBBP8, FCN1, SERPINE2, BAG1, GMDS, PRDX2, FKBP11, KYAT3, ACTN1, PTGES, WWTR1, CCKBR, STT3A, NPR1, CTBP2,
PLEK, RDX, NOP16, INTS6, PLAU, DCBLD2, BMP2, UCHL3, ZFP36L1, AGT, U2AF1, BIK, TFF1, ID1, AP1S2, TTC27, MYCL, RUVBL2, IFI6, GNG11, WDR1, THEMIS2, TNFAIP6, KLF10, SYNJ2,
PTP4A1, RBM3, NMD3, WWC2, CLDN3, ITPA, RIPK2, AK1, TRIP6, KLHL21, CD200, SEMA3B, SOX9, NUDT4, EIF5A, DAPK1, SUGCT, CHD7, FEZ1, PRKCZ, TNFAIP3, ARPC1A, GLRX3, BASP1, SLC9D1,
IL1B, IFI30, VCL, AMOTL2, YME1L1, SERPINE1, ISG15, CCL20, ID3, CYP1B1, IMPDH2, PPA1, GALE, VCAM1, PRMT1, RXRA, CAVIN2, QPCT, G0S2, TGFBI, THBS4, MYL9, KPNA4, CXCL3, SERPINA1,
PDGFA, EPHA4, HBD, ITGBL1, ATP10A, MFAP2, NPY1R, TOMM20, CYBA, MICALL1, GYS1, ATP13A2, CDC37, TUBB3, SELP, LILRA4, NRGN, PALLD, PRDX6, DLC1, CD14, PSMC3, CRYAB, RSU1, IER3,
FOS, PRMT5, NPC1, TUBB2A, TAL1, B3GNT2, FBL, IL1RN, KIF1C, PEA15, PANK2, LY86, EPHA2, CAVIN3, OSBPL9, PTTG1IP, LCN2, LAMC2, PTGES2, CLDN10, PODXL, MALT1, COMP, FOLR1, TNFRSF17,
SLC17A9, PPBP, TGM2, TCL1A, BUD23, RELB, ATP2C1, PRSS23, CNN3, LDHB, COTL1, PGF, ENPP1, NFKB2, SNAI1, CX3CR1, KYNU, EIF4G3, SLC4A1, GPX3, S100P, EHD4
